Gene list: K562 AT9283 100NM 24H
Species: Homo sapiens
Database: Enrichr library Sciplex Drug Perturbation Signatures 2025
Set type: genes differentially expressed after treatment with a drug or compound
Resource: https://jaspar.elixir.no/

Up-regulated or higher (498):
AARS1, ABCA3, ABHD18, ABL1, ACBD3, ACSL4, ACSS2, ACTR3B, ADGRV1, ADNP, AFF1, AGO1, AHCYL2, AIG1, ANGPT1, ANKIB1, ANKRD28, ANO10, APLP2, ARHGAP11B, ARHGAP24, ARHGAP6, ARIH1, ARL13B, ARL15,
ASCC2, ASXL2, ATAD3B, ATF7IP2, ATG10, ATP11B, ATP6V1H, AVL9, AZIN1, BABAM2, BAZ1A, BCR, BIRC6, BLVRB, BMP1, BTBD9, BZW2, C1GALT1, CA8, CALM2, CALN1, CALU, CANX, CAPZA2, CARS1,
CASP9, CCAR1, CCDC12, CCDC124, CCDC138, CCDC14, CCDC6, CCSER2, CD47, CD63, CD81, CD99L2, CDC37, CDC42SE2, CDC73, CDK5RAP2, CDKAL1, CELF1, CENPE, CENPP, CHCHD3, CHFR, CHST11, CLASP1, CLASP2,
CLEC16A, CLYBL, CMC1, CMIP, CMSS1, CNOT4, CNPY2, COA1, COCH, COLGALT2, COMMD1, COMMD10, COPG2, COPS3, COX6C, COX8A, CPED1, CPNE3, CPPED1, CRKL, CRLF3, CSE1L, CSNK1A1, CUL3, DCAF10,
DCAKD, DCBLD2, DDX10, DDX50, DENR, DESI2, DGCR8, DGKH, DHRS3, DHX9, DIP2A, DMXL1, DNAH14, DNAJC11, DNAJC9, DOCK8, DOCK9, DOK7, DYM, EEF2, EHBP1, EHMT1, EIF2B3, EIF3H, EIF4G3,
ENOSF1, ENOX2, EPB41, ESRRA, ESRRB, EXOC4, EXOC6, FAF1, FAF2, FAM13A, FAM162A, FAM178B, FANCL, FARS2, FARSB, FAT1, FBXO34, FBXO42, FBXW7, FEZ2, FGGY, FHIT, FLNC, FNIP2, FRMD3,
FRYL, FYCO1, GAB3, GABBR1, GABRG3, GALK2, GALNT11, GALNT15, GALNT5, GAN, GAPDH, GBE1, GDI2, GEMIN5, GLYR1, GMDS, GNPDA1, GOLGA4, GPATCH2L, GPHN, GPR137, GRB10, GSK3B, GTF2IRD1, H2BC15,
HBZ, HDLBP, HIRA, HLCS, HM13, HMG20A, HSDL2, IARS1, IDE, IGF2R, IMMP2L, INSIG1, INTS6L, IP6K1, ITFG1, ITGA2B, KATNIP, KAZN, KIF15, KIF2C, KLHDC4, KLHL18, KLHL20, KLHL8, KMT2C,
KRT10, LARP4B, LARS1, LATS1, LBR, LDAH, LDHA, LETM1, LETMD1, LIMD1, LIMK2, LMBR1, LOC112694756, LPCAT3, LPIN2, LRBA, LRRC58, LUC7L, LYPLA1, LYRM4, MACC1, MAML2, MAN1A1, MAN2A1, MAP4,
MAPKAPK2, MARK2, MATR3, MBNL1, MBOAT7, MED15, MED24, MEF2A, MEIS1, METTL2B, METTL8, MIPOL1, MLLT10, MOGAT1, MON2, MORC3, MPZ, MPZL1, MRRF, MSMO1, MTDH, MTHFD1L, MTHFR, MTIF2, MTMR9,
MTOR, MUSK, MYO18B, MYO19, MYO3B, MZT2A, NAA15, NCOA1, NCOA6, NCOA7, NCOR2, NDFIP1, NDUFB6, NDUFS6, NDUFV1, NEMF, NFKB1, NKTR, NSMCE2, NUP214, NVL, OCIAD1, OLA1, OXNAD1, P4HA1,
PARD3B, PCCB, PCDH9, PDIA3, PDIA5, PDLIM5, PDPK1, PDS5B, PDSS1, PDSS2, PFKFB4, PGK1, PHC3, PHF20, PHYKPL, PI4KA, PIAS1, PIGU, PIP4K2A, PIP5K1B, PITPNM2, PKN3, PKP4, PLA2G12A, PLD3,
PLOD3, PLS1, PMM2, PNKD, POFUT4, POLG2, POLK, POLR2A, POM121, PPIL2, PPM1F, PPP1R12B, PRKAR1B, PRKRIP1, PRKX, PRMT3, PROC, PRRC2B, PSMA1, PSMD5, PTDSS1, PTH2R, PTPN11, PTPN2, PUM3,
PUS7, QTMAN, R3HDM2, RAB12, RAB3GAP2, RAB7A, RABGAP1L, RAD51B, RAD54L2, RAI14, RAPGEF1, RBM25, RBM33, RBM6, RBPJ, RELN, RINT1, RIOK3, RLF, RNF111, RNF216, RNGTT, RORA, RPF2, RPL12,
RPL13A, RPL31, RPL37A, RPLP1, RPLP2, RPN1, RPN2, RPS10, RPS12, RPS17, RPS18, RPS20, RPS21, RPS27, RPS28, RPS3, RPS9, RPTOR, RREB1, SACK1A, SCAF11, SCAI, SCD, SCFD2, SDHB,
SEC31A, SENP5, SEPTIN6, SERP1, SFMBT2, SFXN1, SH3BP5, SHLD2, SIL1, SLC22A23, SLC23A1, SLC25A12, SLC25A21, SLC27A2, SLC2A1, SLC2A13, SLC30A5, SLC35E3, SLC37A3, SLC6A8, SLC7A1, SLC7A6, SLCO2B1, SMG6, SMURF1,
SNAPC3, SND1, SNRNP40, SPC25, SPTA1, SPTB, SREBF2, SRSF4, SSH2, STAG2, STK24, STT3B, SUCLG2, SUGP2, SUMF1, SUPT16H, SUSD1, SUSD6, TAC4, TAF1, TAF12, TAF15, TAF3, TAMM41, TANGO2,
TANK, TBC1D14, TBC1D5, TBCD, TBCK, TENM1, TET3, TFB1M, TFR2, THADA, TIMM50, TMEM135, TMEM164, TMEM192, TMEM41A, TNPO2, TP63, TRAK1, TRAP1, TRIM33, TRIM37, TRIM44, TRPM7, TSEN2, TTC3,
TTL, UBE2D2, UBE2E1, UBE2G2, UBE2J2, UBE2L3, UBE2R2, UBE3C, UCHL5, UQCRH, USP15, USP36, VKORC1L1, VPS13C, VPS35L, VPS8, VRK2, VTI1A, VWDE, WASHC5, WDFY3, WWOX, WWP2, XPO1, XPO6,
XRRA1, YTHDF3, ZBTB35, ZBTB38, ZC3H7B, ZCCHC7, ZDHHC14, ZFC3H1, ZFPM2, ZHX3, ZMYM4, ZNF100, ZNF146, ZNF195, ZNF280D, ZNF33A, ZNF398, ZNF431, ZNF609, ZNF789, ZNFX1, ZNRF3, ZRANB3

Down-regulated or lower (499):
ABHD3, ACER3, ACTN4, ACVR1, ADAM10, ADAM17, ADAMTS14, ADAMTS3, ADARB1, ADD3, ADGRB3, AFDN, AFTPH, AGO4, AHNAK, AKAP10, AKAP11, AKAP9, AKR1C1, ALDH1A2, AMBRA1, AMOTL1, ANK1, ANK3, ANKRD11,
ANTXR2, ANXA1, ARID3A, ARL5A, ASPH, ASPM, ATAD2, ATAD5, ATG2B, ATP2A3, ATP6V0A1, ATXN2, B4GALT1, BACH2, BAZ1B, BBX, BCAS3, BCAT1, BCL2L1, BCL2L13, BHLHE40, BICRAL, BLM, BMAL2, BNIP3L,
BPTF, BRAF, BRCA1, BRWD1, BSDC1, BSG, CAB39, CADM2, CALCOCO2, CAP1, CAPN2, CAPRIN1, CARD11, CAVIN1, CBFB, CBL, CBX5, CCDC57, CCDC91, CCM2, CCND3, CCNI, CCNY, CD2AP, CD46,
CDCP1, CENPF, CEP350, CFH, CFLAR, CHD4, CHD9, CHEK1, CHML, CLSPN, CLTCL1, CMBL, CNKSR3, CNTNAP2, COA7, COPA, CPEB4, CTDSPL, CTDSPL2, CTNNA1, CTSD, CTSH, CUX1, CXXC5, CYFIP1,
DAPK1, DCAF7, DCHS2, DDX27, DDX6, DENND4A, DIAPH1, DIP2B, DLGAP3, DLK1, DMXL2, DNAAF5, DNMT1, DSCAM, DTL, DYNC1H1, ECPAS, EFCAB14, EFTUD2, EIF1, EIF4G1, EIF5AL1, ELF2, ENO1, EP300,
EPRS1, ESYT1, ETV1, ETV6, EXOSC1, FAM117B, FAM13B, FBXL13, FBXL18, FBXL20, FCGR2A, FCHO2, FCHSD2, FDFT1, FDPS, FLNA, FOXO3, FOXP1, FTL, FUS, FZR1, GAB2, GALM, GARRE1, GART,
GATAD2B, GCLM, GDNF, GINM1, GMPS, GNAS, GNGT1, GOLGA2, GSPT1, GSTP1, GTF3C1, H2AC6, H2BC11, H4C8, HACE1, HBG1, HBG2, HBP1, HBS1L, HCFC1, HDGF, HIP1, HLTF, HMBOX1, HMGA1,
HMGCR, HMGN1, HNRNPA2B1, HNRNPH1, HNRNPUL1, HP1BP3, HS2ST1, HSP90AA1, HSP90AB1, HSP90B1, HSPBP1, HSPG2, HUWE1, IGF2BP2, IGF2BP3, IKBIP, IL6ST, ILRUN, INTS6, IQGAP1, IQGAP2, ITCH, JAK2, JARID2, JMJD1C,
KCTD20, KDM2B, KDM5B, KDM6A, KHSRP, KIAA0232, KIAA0319L, KIDINS220, KIF13A, KIF2A, KLHDC10, KLHL24, KMT2A, KNL1, KNOP1, KPNB1, KRT8, KTN1, LAPTM4B, LARP4, LARS2, LASP1, LMBRD1, LRIG1, LRP5,
LRRFIP1, LSG1, LSM14A, LTN1, LUC7L3, LUZP1, MACF1, MACO1, MAML3, MAP2K5, MAP3K2, MAP4K3, MAP4K4, MAPKAP1, MARCHF3, MARF1, MAST4, MBD5, MCM4, MCM7, MCPH1, MDN1, MED12, MED13, MED13L,
MGST3, MIB1, MICU1, MINDY2, MKI67, MKNK2, MLXIP, MMS22L, MPHOSPH10, MRPS18B, MSI2, MTA3, MYB, MYCBP2, NACA, NASP, NCAPG, NCOA2, NCOA3, NCOR1, NDUFS1, NEBL, NEK7, NEMP1, NFAT5,
NFATC3, NIBAN1, NIPAL3, NLK, NMU, NPAT, NR2C1, NR2F2, NRDC, NUCKS1, NUMB, NUP107, OSBPL9, OXR1, P2RX1, PAN3, PARP1, PCED1B, PCM1, PCMT1, PCMTD1, PCNT, PDCD10, PEX26, PGPEP1,
PIBF1, PIK3C3, PIK3CA, PIK3CB, PLCB1, PLCL1, POTEF, PPARGC1B, PPM1D, PPP1R12A, PPP2R5A, PPP3CA, PREPL, PRIM2, PRKCB, PRKDC, PRPF38B, PRPF8, PRR16, PSMA5, PSMB2, PSMD1, PSME4, PTBP2, PTBP3,
PTGES2, PTP4A2, PTPRC, QKI, RAB11FIP1, RAD21, RAI1, RAPGEF2, RB1CC1, RBBP4, RBBP5, RBBP6, RBL2, RBM14-RBM4, RBM3, RBMX, RCOR1, RCSD1, REPS1, RERE, RETREG3, RHBDD2, RHOH, RICTOR, RIPOR3,
RNASE3, RNF115, RNF213, RNF24, RPL19, RPL7L1, RPS6KC1, RRM2, RSBN1L, RTN3, S100PBP, SAMSN1, SBNO1, SCARB1, SCG3, SCLT1, SCN9A, SEMA4B, SENP7, SEPTIN11, SERINC1, SET, SETD2, SETD5, SETX,
SF3A3, SFTPA2, SGMS1, SKP1, SLC12A6, SLC16A1, SLC20A1, SLC25A37, SLC25A42, SLC39A6, SLC6A6, SLC7A11, SLTM, SMAD3, SMARCA2, SMARCA4, SMARCC2, SMC1A, SMYD3, SNRNP70, SNX9, SON, SOS1, SOS2, SPIRE1,
SPPL3, SPRED1, SPTBN1, SPTLC2, SQLE, SQSTM1, SRRM1, SSBP2, SSBP3, ST3GAL2, ST6GAL1, STAM2, STAU1, STIL, STMN1, STRN, STX5, STXBP5, SUPT3H, SYNJ2, SZRD1, TAB2, TAF2, TAX1BP1, TBL1X,
TBL1XR1, TCF7L2, TEAD1, TET1, TGFB1, TGFBR3, TGOLN2, THSD4, TJP1, TLN1, TMBIM6, TMCC1, TMED5, TMEM245, TMEM59, TNIK, TNKS, TNPO3, TNRC18, TNRC6B, TOP2A, TPM3, TPR, TPST2, TPX2,
TRA2A, TRIM56, TRIP12, TRIT1, TRPC4AP, TRPS1, TSC22D2, TTBK2, TTC7B, TTI1, TUBA1B, TXN2, TXNIP, TYK2, UBA2, UBAC1, UBAC2, UBE2H, UBE2K, UBE3A, UBE4B, UBN2, UBR2, UBR4, UBXN7,
UFD1, UIMC1, UNKL, USP48, VAPA, VCL, VPS72, WAC, YARS1, YES1, YWHAB, ZBTB11, ZBTB20, ZC3HC1, ZCCHC8, ZER1, ZFAND6, ZFR, ZFYVE9, ZMIZ1, ZMYND8, ZNF367, ZNF592, ZNF638
